# BRD-K28820796

Organism: Homo sapiens
Source: Harmonizome dataset LINCS L1000 CMAP Chemical Perturbation Consensus Signatures
Set type: small molecule perturbation
Association: gene-small molecule associations by differential expression of gene following small molecule perturbation
Measurement: gene expression by L1000 assay

Increased expression (278):
MSRA, ADGRA3, SLC22A6, HAO2, LGMN, PGLYRP1, POU4F1, CHRDL1, RGL1, RALYL, KRT15, CDH3, FMO4, ENOSF1, LOC730101, FMO1, B4GALNT1, FZD8, ICOSLG, TRH, AQP7, ADGRL3, CUBN, EBF2, A2M,
CADPS2, GLYAT, ADAMTS3, ECHDC3, THNSL2, DPYS, NENF, GBA3, ETNK2, SNX7, MYBPH, CADM3, NEDD4L, PLBD1, GAB1, SCNN1B, LRRN2, BHMT2, CD74, FCGRT, QTMAN, PLD1, TSN, KL, STK32B,
KIR3DL1, SERPINB10, UXS1, CMA1, CNMD, AKAP12, FGF9, CDK14, NCF4, GUF1, CFI, PRAMEF10, QRSL1, FES, CTSG, USP14, ABLIM3, LSAMP, KRTAP5-8, ELP3, GLCE, MAGED2, BCL2, CDIP1, TECR,
CD19, F3, PCK1, MCTP1, GRM1, PCDHGA9, SLC7A2, EN2, SLC22A17, PROP1, PAX1, FLOT2, SLC5A2, FAT4, GH1, SH3GL2, SLC22A2, GHR, S100B, B3GNT4, GGT5, AOC1, CD83, ETV1, PTN,
PTH1R, SRGAP3, TNFSF18, PPFIA4, IGLL1, CRYM, GPHN, RMND1, CNTN2, KMT2D, KCNA4, LHFPL6, GPM6B, CASR, HSPA4L, ALDH8A1, HLA-DPA1, SLC22A8, SKAP2, TRAF1, CEACAM8, DLX5, SEMA3G, SHTN1, TRAPPC6A,
WAS, EFHD1, RNASET2, M6PR, EIPR1, GPRC5D, NCKAP1L, AGPAT5, CEACAM21, GALNT14, GPR88, USP46, DEFA4, NES, NRIP3, STUM, FRMD4A, GFOD1, JAG2, ISYNA1, ZNF839, GLDC, TRPM3, TMEM243, GAGE1,
TRO, CHEK2, CFDP1, CPM, CYTL1, VWA7, GABRA4, PDGFD, CD63, LILRB5, ARSB, CEBPE, ACSM3, ANP32E, IL16, DYNC1I1, BPI, OSBPL1A, UMOD, KRT14, DLX6, FUT6, EPX, KCNJ1, MMP8,
TSPAN9, ALDH4A1, OPA1, HLA-DRA, CYFIP1, CTC1, PSTPIP2, ZIC1, FXYD5, CD177, ODAD2, CRYBB1, SPAM1, HAAO, AFF2, LYVE1, USP11, PIP4K2A, CLCNKB, FOLR2, ADRB2, PFKFB4, TREML2, UNC119, KHK,
ACSF2, USP2, TMEM176A, TRA2B, ADAT1, GAD1, TSPAN32, CYP4A11, PARP1, TNN, CX3CL1, BTBD8, EPHA5, CALB2, DCC, CAPN3, G6PC3, PDE1B, VPREB3, BEGAIN, CAMP, PHYH, OPRD1, AKAP3, SHBG,
DCHS2, PLPPR1, INO80D, SLC13A3, SLC22A13, DCSTAMP, BHMT, CITED1, KIF25, SOX10, DPY19L1, APPBP2, HOXA5, ADGRG6, CRNN, ARSD, RASGRF1, NTRK2, GCA, SEMA6B, EBI3, HNRNPH3, ARHGAP21, NPHS2, INPP5J,
CUL7, CNGA1, HIBCH, KAZALD1, RNASEL, TPK1, REM1, PARM1, GRIN2A, VASH1, PPT1, SLC22A11, ATG7, PGAP1, TCN2, HLA-DRB1, SYNGR1, SYNE3, NLGN1, SERPINA7, PRLH, ALPL, NMT2, ADAM23, KAZN,
GFOD2, B4GALT5, SPARCL1

Decreased expression (211):
SH2D1A, NEK7, PRKCA, PHOX2B, NKAPD1, CHGB, CD3G, MN1, CD2, SYNC, TAF4, TRAT1, GGPS1, ADM, PSME4, GREM1, MICAL2, ADA, CD1E, DSC2, CEP72, N4BP1, EOLA2-DT, CD1B, LINC01260,
OAS1, HEPH, WASL, CHRNA3, ZNF3, ZKSCAN7, MFAP5, CCL11, PMM1, ARHGAP26, DYRK2, PRKAB2, PPCDC, HMGXB4, RPSA, SLC1A2, AFG2B, CD99, PSG2, SMIM14, VANGL1, PSG3, MMP1, ZNF345, REG3A,
HAND2-AS1, AMACR, VAMP5, LRRC14, MAB21L2, GRSF1, TREM1, ACSBG1, CYP11B1, CSNK1A1, LMCD1, DCK, LINC00115, USP25, ZNF350, MZF1, EFNA1, ICOS, GRAP2, SPHK1, MEIS1, DSG2, TH, OR7E14P, PANK3,
TM4SF4, CHD1L, RBCK1, EPS15, TIAL1, GNAQ, CADM1, IL15, DNTT, LRRFIP2, SCO2, CD2AP, SPOCK1, KYAT1, MX2, SLC18A1, DAPK1, EDEM3, TACR3, C21orf91, HAND1, ALCAM, CBLB, RNF115, RPS24,
MEX3D, LBH, RIPPLY3, ATP10A, WT1-AS, IL17A, STX2, UNC119B, HAS2, C1QTNF3, AP4E1, NEB, BTF3P11, DESI1, KCNN2, LRAT, CPLANE1, GID8, RIMBP2, HSPB7, MAP3K7CL, IL9, TNRC6B, P2RY10, MFAP3,
DZANK1, CEBPB, EIF2S2, MINDY2, KCNJ8, BRD1, SLC25A46, FYCO1, DKK3, ARAP2, MAPK9, CD3D, NAA50, GREB1L, CDC42EP3, POF1B, SAMHD1, TSPAN2, MRPL33, EPHB6, SGMS1, RORA, OSR2, NDUFAF5, ZNF480,
SAC3D1, PLEKHA8P1, PELO, GTPBP10, HERC3, BBIP1, VIL1, HOXC6, ZBTB3, MYLK3, EXOSC4, GSTA3, LGI1, OAS2, SULF1, GATA6, PLAAT2, CACNB3, TLR7, BLTP3B, MED13, LPP, RPL4, RUBCNL, PARVA,
LOX, CCN5, REG1A, ZSWIM1, CCSER2, SLC27A3, CNGA3, AZI2, BBS4, EDNRA, VCAN, ZNF217, HOXC4, LRP2BP, PIK3C2A, TBL1XR1, MYT1L, COL10A1, PDZRN3, FIS1, DSE, SYCP2, ZBBX, WNT2B, PALLD,
PIN1, DDIT3, GIP, IL26, ADGRE2, FBXW11, CMAHP, SOAT1, UBE2E1, PEX5, PTPN11
